Set: CRCGN015_MCF10A.TP53.M_24H:E01
Species: Homo sapiens
Database: Harmonizome dataset Carcinogenome Chemical Perturbation Carcinogenicity Signatures
Description: tin (ii) chloride 99.96 um perturbation at 24 h in MCF10A.TP53.M (Carcinogenome)
Set type: small molecule perturbation
Association: gene-small molecule perturbation associations by differential expression of gene following small molecule perturbation
Measurement: gene expression by L1000 assay

Increased expression (12):
AMDHD2 FGFR4 MELK ADAT1 SLC37A4 OPA3 APBB2 MMP1 DOCK6 PRKCH TSEN2 EIF2B1

Decreased expression (7):
SLC5A6, BASP1, GRN, G3BP1, HMG20B, CIAPIN1, PRPSAP1
